Organism: Homo sapiens
Source: Enrichr library LINCS L1000 Chem Pert
Set type: genes differentially expressed after treatment with a drug or compound
Resource: https://clue.io/

Up-regulated or higher (100):
A4GALT, ACO2, ADRA1A, AFF1, AKAP8L, AKR1C2, APOE, ARHGEF3, ASAP2, ATP6V0A2, ATP6V0E1, BSPRY, C5, CALU, CAPRIN1, CBLL1, CCL25, CCL8, CFH, CGA, COCH, COPZ2, CTBP2, CTF1, CXCL2,
CYTH1, DDX28, DDX4, DICER1, DSG2, DTNA, DVL1, EDEM3, EHD4, ELAC2, GAPDH, GJB3, GNAI3, GNG5, GOLGA2, HAVCR1, HLF, HNF4G, HSP90B1, HSPG2, HSPH1, HTR3A, HTR5A, HUNK, IFNAR1,
IGHM, IL16, KAT8, LDOC1, LSM14A, MAP2K2, MEIS3P1, MELK, MNAT1, MPIG6B, MT1G, MTMR7, NAXD, NBR1, NCR3, NOX4, NPM1, NPM3, NPY, NR0B1, NR0B2, NREP, NRG1, NSUN6, NUDT21,
PHGDH, PKLR, PLCE1, PLEKHH3, POLD4, POU3F2, PRDM13, PRKD3, PRNP, PTK2B, PTPRF, RFPL2, RNASEH2A, RTN3, TAF4, TAOK2, TCP10L3, UBE3B, UCP3, VWA7, WASHC3, XK, ZNF329, ZNF586, ZSCAN9

Down-regulated or lower (80):
- CCL18 (C-C motif chemokine ligand 18)
- ATP6V0E1 (ATPase H+ transporting V0 subunit e1)
- CARMIL1 (capping protein regulator and myosin 1 linker 1)
- DDR1 (discoidin domain receptor tyrosine kinase 1)
- HCN2 (hyperpolarization activated cyclic nucleotide gated potassium and sodium channel 2)
- WNT6 (Wnt family member 6)
- CREB1 (cAMP responsive element binding protein 1)
- EHD1 (EH domain containing 1)
- ATF7IP (activating transcription factor 7 interacting protein)
- ESRRG (estrogen related receptor gamma)
- CDC42BPA (CDC42 binding protein kinase alpha)
- ATP6V0C (ATPase H+ transporting V0 subunit c)
- DUSP3 (dual specificity phosphatase 3)
- ASCL1 (achaete-scute family bHLH transcription factor 1)
- FAM50A (family with sequence similarity 50 member A)
- BEND5 (BEN domain containing 5)
- SCARB1 (scavenger receptor class B member 1)
- FDFT1 (farnesyl-diphosphate farnesyltransferase 1)
- ASPN (asporin)
- DDIT4 (DNA damage inducible transcript 4)
- DCK (deoxycytidine kinase)
- GATA3 (GATA binding protein 3)
- GGA1 (golgi associated, gamma adaptin ear containing, ARF binding protein 1)
- CACNB1 (calcium voltage-gated channel auxiliary subunit beta 1)
- CAPRIN1 (cell cycle associated protein 1)
- RECK (reversion inducing cysteine rich protein with kazal motifs)
- MAPKAPK2 (MAPK activated protein kinase 2)
- ASMT (acetylserotonin O-methyltransferase)
- FASTKD2 (FASTK mitochondrial RNA regulator 2)
- ADAM28 (ADAM metallopeptidase domain 28)
- STAT5B (signal transducer and activator of transcription 5B)
- FEV (FEV transcription factor, ETS family member)
- FTH1P5 (ferritin heavy chain 1 pseudogene 5)
- DLK2 (delta like non-canonical Notch ligand 2)
- ATXN7L1 (ataxin 7 like 1)
- RXYLT1 (ribitol xylosyltransferase 1)
- CHRNG (cholinergic receptor nicotinic gamma subunit)
- CAPNS1 (calpain small subunit 1)
- EPHB1 (EPH receptor B1)
- HADHB (hydroxyacyl-CoA dehydrogenase trifunctional multienzyme complex subunit beta)
- CPNE6 (copine 6)
- NR1H2 (nuclear receptor subfamily 1 group H member 2)
- ARID3B (AT-rich interaction domain 3B)
- ZNF593 (zinc finger protein 593)
- SUGCT (succinyl-CoA:glutarate-CoA transferase)
- DAXX (death domain associated protein)
- BECN1 (beclin 1)
- CDC5L (cell division cycle 5 like)
- AP3D1 (adaptor related protein complex 3 subunit delta 1)
- PRKACA (protein kinase cAMP-activated catalytic subunit alpha)
- CHKB (choline kinase beta)
- BAIAP3 (BAI1 associated protein 3)
- DDX3X (DEAD-box helicase 3 X-linked)
- NUS1P3 (NUS1 pseudogene 3)
- RNH1 (ribonuclease/angiogenin inhibitor 1)
- CNTNAP1 (contactin associated protein 1)
- ADM (adrenomedullin)
- TNFRSF21 (TNF receptor superfamily member 21)
- ARL3 (ARF like GTPase 3)
- KDSR (3-ketodihydrosphingosine reductase)
- RAC2 (Rac family small GTPase 2)
- CEP83 (centrosomal protein 83)
- CENPM (centromere protein M)
- OXA1L (OXA1L mitochondrial inner membrane insertase)
- CIAPIN1 (cytokine induced apoptosis inhibitor 1)
- CLXN (calaxin)
- AICDA (activation induced cytidine deaminase)
- CREBBP (CREB binding lysine acetyltransferase)
- LYRM1 (LYR motif containing 1)
- EGOT (eosinophil granule ontogeny transcript)
- HLA-DRA (major histocompatibility complex, class II, DR alpha)
- IL13RA1 (interleukin 13 receptor subunit alpha 1)
- EIF1AX (eukaryotic translation initiation factor 1A X-linked)
- RSU1 (Ras suppressor protein 1)
- DNAH3 (dynein axonemal heavy chain 3)
- PCM1 (pericentriolar material 1)
- HLA-DMA (major histocompatibility complex, class II, DM alpha)
- FH (fumarate hydratase)
- ALDH4A1 (aldehyde dehydrogenase 4 family member A1)
- ARID5B (AT-rich interaction domain 5B)

Gene list: CPC013 HA1E 6H-btb06091sc-10.0
